PNPT1
Homo sapiens, CM4AI KOLF21J CRISPRi Gene Perturbation Atlas, Harmonizome

Up-regulated genes (298):
SBNO2, HPRT1, ISL1, VIT, NR6A1, ABO, MOB4, SELE, HMGXB3, ATG4A, FMNL1, CEACAM20, TSPAN32, RGSL1, SPAAR, GIP, SERPINB10, SUN3, YIPF7, FPR1, PROC, OSR2, FNDC9, TMCO2, RPS27A,
PREPL, ARRDC5, S100A16, SCAND3, MIF, CRLF2, ADRB1, OOSP3, PSAT1, ADISSP, HIF1A, FOS, SURF1, SCN4B, NIPAL1, PKD1L2, CD48, LCP2, TTLL2, DENND2A, KLHL1, ZNF638, TUBA1A, SPI1, PGAP1,
PKDREJ, TNPO2, DDHD2, ZNF593, MT1X, TMPRSS11D, LOC124900192, APOE, SPNS3, MED12, B3GALNT2, CRB1, PAPOLB, PLAAT3, NKAPL, MDM4, WDR72, ARHGAP10, RBFOX1, GJB5, NLRP11, SPRING1, LGALS2, TNIP1, CRACR2A,
GCNA, NUTM2D, SVOP, MUC6, PLA2G4B, DZIP3, FAT4, PTCHD1, TMEM120A, OR13A1, PIP4P2, MYL12A, DDN, SLC23A1, MYO1A, GNPNAT1, OR2L2, RASSF9, INTS4, REELD1, MT2A, LANCL3, RPS5, DNAJC22, SLC28A1,
NDUFS2, GPR4, NQO2, FAU, ETNPPL, HLA-DQA2, OOSP1, SEC11A, EBF3, GCC1, RPL38, CARF, GAS6, TENM2, GRHL2, SLC30A2, MUC13, CCDC74B, TC2N, GFI1B, EPHB3, CLPSL1, DAPP1, KCNC1, SHD,
TCAP, DLL4, GPRIN1, FA2H, SPINT4, LRFN2, RHAG, PITX3, PROZ, RGS19, PFKFB1, LDLRAD1, MYL3, RPL12, SNAP47, FCN3, DNAH14, CD8B2, BTNL3, PTH1R, SNX25, LRRK2, NRIP2, TNFAIP2, HSD3B7,
ASTL, PCNX2, KIAA1614, WFDC9, LRRC46, CNTN6, TP53AIP1, HIPK3, HSD11B1, GH2, PDLIM5, GLIS1, CCDC42, VARS2, PHAF1, SOX1, TEX13B, CSF1R, NPIPA8, DDIT4, GOLGA8T, ATP5IF1, CCDC9B, COLEC10, MAPKAP1,
SRD5A1, EEF1A1, F8A3, KCNH4, P2RY2, SMCO4, USP28, RASAL3, PSMF1, PTRHD1, EIF3F, RPL14, APLN, NOTUM, ARRDC1, NECTIN4, HBM, GPLD1, OPTC, SLC2A7, SPMAP1, AOPEP, FOXR1, IGFBP7, RPIA,
CX3CR1, DIS3L2, MEOX1, MIP, CRYAA, ST6GALNAC5, PRRT4, CDH8, OR56A4, TCERG1L, ANKRD2, MARS1, TAS2R13, BCKDHA, PEAK3, UMODL1, TMEM45A, GPBAR1, SPRYD4, QRSL1, TBX15, SERPINA11, PKHD1L1, TG, SLC38A7,
TTC36, EXOSC4, RASL10A, SLC30A4, ZNF354B, ZNF644, SMIM20, WFDC11, ESD, IL1RAPL2, FER1L6, HTR3E, CENPH, USP17L2, TMEM276-ZFTRAF1, AIFM3, SLC5A8, AMOT, RGS8, C3orf80, TRO, CSN1S1, PNPLA1, FRMD7, CTXND1,
CXCL16, CAPN9, BBOF1, FUCA2, SRD5A2, NME7, SOX18, GFAP, PARP15, AGBL3, ESPNL, TMIGD3, SNTN, ADGRE1, JCHAIN, SLC25A5, WDR17, URB1, MAPK11, H1-8, UMPS, ST18, PLXDC2, CRISPLD1, IL27,
NPR3, SERPINB8, AQP1, OR1R1, TMPRSS7, PLIN1, RPL18, CFP, DEFB107B, MAML3, ART4, HSPA8, CLEC14A, NAV3, FAM110D, P2RX3, FOXC2, TSKS, PYDC1, SLC34A3, MEIOC, VCX3B, RNF39
